# CPC002 PC3 24H-cyclopiazonic acid-10.0

Organism: Homo sapiens
Source: Enrichr library LINCS L1000 Chem Pert
Set type: genes differentially expressed after treatment with a drug or compound
Resource: https://clue.io/

Up-regulated or higher (58):
- EIF3A (eukaryotic translation initiation factor 3 subunit A)
- CLN3 (CLN3 lysosomal/endosomal transmembrane protein, battenin)
- RBM15B (RNA binding motif protein 15B)
- ERLIN1 (ER lipid raft associated 1)
- KCNK5 (potassium two pore domain channel subfamily K member 5)
- AGFG2 (ArfGAP with FG repeats 2)
- FBXO11 (F-box protein 11)
- ADAMTS8 (ADAM metallopeptidase with thrombospondin type 1 motif 8)
- DNAH9 (dynein axonemal heavy chain 9)
- TBC1D31 (TBC1 domain family member 31)
- DSG2 (desmoglein 2)
- JUN (Jun proto-oncogene, AP-1 transcription factor subunit)
- CROCC (ciliary rootlet coiled-coil, rootletin)
- CPD (carboxypeptidase D)
- C5 (complement C5)
- HLTF (helicase like transcription factor)
- CA12 (carbonic anhydrase 12)
- AURKA (aurora kinase A)
- RASGRP2 (RAS guanyl releasing protein 2)
- GRID2 (glutamate ionotropic receptor delta type subunit 2)
- CD81 (CD81 molecule)
- CDH3 (cadherin 3)
- DBP (D-box binding PAR bZIP transcription factor)
- C1orf54 (chromosome 1 open reading frame 54)
- CASP6 (caspase 6)
- MNAT1 (MNAT1 component of CDK activating kinase)
- CHCHD7 (coiled-coil-helix-coiled-coil-helix domain containing 7)
- ADCY9 (adenylate cyclase 9)
- CBLL1 (Cbl proto-oncogene like 1)
- EPOR (erythropoietin receptor)
- IFNA2 (interferon alpha 2)
- NOTCH1 (notch receptor 1)
- CASP10 (caspase 10)
- NAXD (NAD(P)HX dehydratase)
- CCL18 (C-C motif chemokine ligand 18)
- ADCY2 (adenylate cyclase 2)
- ALMS1 (ALMS1 centrosome and basal body associated protein)
- CEP76 (centrosomal protein 76)
- AMZ2 (archaelysin family metallopeptidase 2)
- DRD2 (dopamine receptor D2)
- GREM2 (gremlin 2, DAN family BMP antagonist)
- SNCA (synuclein alpha)
- FAM135A (family with sequence similarity 135 member A)
- UTP25 (UTP25 small subunit processome component)
- EPN2 (epsin 2)
- APEH (acylaminoacyl-peptide hydrolase)
- ARHGAP28 (Rho GTPase activating protein 28)
- CCL25 (C-C motif chemokine ligand 25)
- ADH5 (alcohol dehydrogenase 5 (class III), chi polypeptide)
- PTK2B (protein tyrosine kinase 2 beta)
- HSD17B11 (hydroxysteroid 17-beta dehydrogenase 11)
- ADSL (adenylosuccinate lyase)
- ACTN1 (actinin alpha 1)
- CAV2 (caveolin 2)
- ASRGL1 (asparaginase and isoaspartyl peptidase 1)
- CPA4 (carboxypeptidase A4)
- CDHR1 (cadherin related family member 1)
- MAIP1 (matrix AAA peptidase interacting protein 1)

Down-regulated or lower (33):
CLEC7A, IL12A, HSPG2, KIFBP, LAG3, INSIG1, PPP2R5D, FGFR3, CEND1, EIF5A, CAPN10, AP3S2, HBB, CLOCK, HSP90B1, IKBKB, KCND3, WASF3, AOX1, DLX4, FGFR4, OXCT1, PLEKHH3, ACTR5, SLC5A6,
NTRK2, IPO9, USP7, COMMD8, COX7A2, AHCYL2, ARHGAP33, CD320
